Uridine_NCI-H2030
Homo sapiens, Harmonizome dataset Tahoe Therapeutics Tahoe 100M Perturbation Atlas

Uridine perturbation in NCI-H2030 cell line (Tahoe Therapeutics)

Set type: drug perturbation
Association: gene-drug perturbation associations by differential expression of gene following drug perturbation
Measurement: gene expression by RNA-seq

Increased expression (100):
- AKAP12 (A-kinase anchoring protein 12)
- HSP90AB1 (heat shock protein 90 alpha family class B member 1)
- MYH9 (myosin heavy chain 9)
- HNRNPA2B1 (heterogeneous nuclear ribonucleoprotein A2/B1)
- EIF1 (eukaryotic translation initiation factor 1)
- ASPH (aspartate beta-hydroxylase)
- PM20D1 (peptidase M20 domain containing 1)
- RPS4Y1 (ribosomal protein S4 Y-linked 1)
- ITGB1 (integrin subunit beta 1)
- TPM3 (tropomyosin 3)
- PABPC1 (poly(A) binding protein cytoplasmic 1)
- HSP90B1 (heat shock protein 90 beta family member 1)
- YWHAZ (tyrosine 3-monooxygenase/tryptophan 5-monooxygenase activation protein zeta)
- APP (amyloid beta precursor protein)
- CALM2 (calmodulin 2)
- TOP2A (DNA topoisomerase II alpha)
- TXNRD1 (thioredoxin reductase 1)
- AP2B1 (adaptor related protein complex 2 subunit beta 1)
- RPL3 (ribosomal protein L3)
- PTMA (prothymosin alpha)
- PPP3CA (protein phosphatase 3 catalytic subunit alpha)
- CALR (calreticulin)
- SPTBN1 (spectrin beta, non-erythrocytic 1)
- HSPA8 (heat shock protein family A (Hsp70) member 8)
- HNRNPA1 (heterogeneous nuclear ribonucleoprotein A1)
- RPS2 (ribosomal protein S2)
- LPP (LIM domain containing preferred translocation partner in lipoma)
- PPP1R15A (protein phosphatase 1 regulatory subunit 15A)
- PLOD2 (procollagen-lysine,2-oxoglutarate 5-dioxygenase 2)
- EIF4A1 (eukaryotic translation initiation factor 4A1)
- PDIA6 (protein disulfide isomerase family A member 6)
- RPL4 (ribosomal protein L4)
- ERRFI1 (ERBB receptor feedback inhibitor 1)
- DYNC1H1 (dynein cytoplasmic 1 heavy chain 1)
- HNRNPU (heterogeneous nuclear ribonucleoprotein U)
- MYL6 (myosin light chain 6)
- CRIM1 (cysteine rich transmembrane BMP regulator 1)
- PFDN2 (prefoldin subunit 2)
- TMSB4X (thymosin beta 4 X-linked)
- LMNA (lamin A/C)
- CAVIN1 (caveolae associated protein 1)
- YME1L1 (YME1 like 1 ATPase)
- KDM3A (lysine demethylase 3A)
- HDAC9 (histone deacetylase 9)
- HDGF (heparin binding growth factor)
- HSPD1 (heat shock protein family D (Hsp60) member 1)
- HNRNPH1 (heterogeneous nuclear ribonucleoprotein H1)
- ANKRD11 (ankyrin repeat domain 11)
- CSGALNACT1 (chondroitin sulfate N-acetylgalactosaminyltransferase 1)
- HIVEP2 (HIVEP zinc finger 2)
- YWHAE (tyrosine 3-monooxygenase/tryptophan 5-monooxygenase activation protein epsilon)
- HNRNPR (heterogeneous nuclear ribonucleoprotein R)
- MSN (moesin)
- FAM107B (family with sequence similarity 107 member B)
- TPI1 (triosephosphate isomerase 1)
- NPM1 (nucleophosmin 1)
- SET (SET nuclear proto-oncogene)
- RAB10 (RAB10, member RAS oncogene family)
- SF3B2 (splicing factor 3b subunit 2)
- KTN1 (kinectin 1)
- CALU (calumenin)
- EEF1G (eukaryotic translation elongation factor 1 gamma)
- SRRM2 (serine/arginine repetitive matrix 2)
- AHNAK (AHNAK nucleoprotein)
- BHLHE40 (basic helix-loop-helix family member e40)
- ENO1 (enolase 1)
- PRPF40A (pre-mRNA processing factor 40A)
- SYNE2 (spectrin repeat containing nuclear envelope protein 2)
- SFTPA2 (surfactant protein A2)
- PKM (pyruvate kinase M1/2)
- STC1 (stanniocalcin 1)
- NUMA1 (nuclear mitotic apparatus protein 1)
- GRAMD1B (GRAM domain containing 1B)
- SMOC1 (SPARC related modular calcium binding 1)
- EEF2 (eukaryotic translation elongation factor 2)
- AKAP13 (A-kinase anchoring protein 13)
- HYOU1 (hypoxia up-regulated 1)
- CYRIB (CYFIP related Rac1 interactor B)
- DNAJC5 (DnaJ heat shock protein family (Hsp40) member C5)
- NOLC1 (nucleolar and coiled-body phosphoprotein 1)
- SEPTIN7 (septin 7)
- XRCC5 (X-ray repair cross complementing 5)
- CAP1 (cyclase associated actin cytoskeleton regulatory protein 1)
- DST (dystonin)
- ANP32A (acidic nuclear phosphoprotein 32 family member A)
- CPNE1 (copine 1)
- NCKAP1 (NCK associated protein 1)
- ANXA1 (annexin A1)
- MKLN1 (muskelin 1)
- COPA (coat protein complex I subunit alpha)
- CANX (calnexin)
- TPM4 (tropomyosin 4)
- DYRK1A (dual specificity tyrosine phosphorylation regulated kinase 1A)
- ACTN1 (actinin alpha 1)
- BZW1 (basic leucine zipper and W2 domains 1)
- TNPO1 (transportin 1)
- MKI67 (marker of proliferation Ki-67)
- ADAM17 (ADAM metallopeptidase domain 17)
- XRCC6 (X-ray repair cross complementing 6)
- CCT5 (chaperonin containing TCP1 subunit 5)

Decreased expression (100):
GAPDH FTH1 ROBO2 FTL HSP90AA1 IGF2 POTEF PDE4D HMGA1 EGR1 NRG1 ATP5F1B ERO1A RAB7A CITED2 GPRC5A ANKRD12 RPLP1 DOCK4 PDE8A PHLDA1 WWOX TFPI NAV3 PARD3
GLIS3 IMMP2L POLR2A BABAM2 MAP3K2 MTHFD1L EFNA5 PPDPF IGFBP4 EDIL3 RPL9 VPS13B TFPI2 ASAP1 PFN1 RPS12 MAP1LC3B BICC1 RPL30 RPS6 TUBA1B RPL28 TM4SF1 RSF1 RPL35A
THSD4 CYP24A1 BIRC3 LRMDA VIM IFIT2 NDRG1 OSMR PTGS2 NFKBIA LAMA5 SREK1 PPP2CA P4HB TAGLN2 AK1 RBM25 IL6 PTPRM BSG MAML3 ZC3HAV1 NEBL MT2A CCNK
CYB5R3 RPS24 TTC28 SNX14 SHC1 RNF11 FNDC3B SHANK2 RPL39 KCNQ5 AGAP1 CABIN1 TMSB10 JUP NCOA7 NFKBIZ MYADM HMGA2 FOSL1 XDH PHIP DNAJC1 RAB3GAP1 RSPO3 SEC24A
